# Pemigatinib_MIA PaCa-2

Organism: Homo sapiens
Source: Harmonizome dataset Tahoe Therapeutics Tahoe 100M Perturbation Atlas
Set type: drug perturbation
Association: gene-drug perturbation associations by differential expression of gene following drug perturbation
Measurement: gene expression by RNA-seq

Pemigatinib perturbation in MIA PaCa-2 cell line (Tahoe Therapeutics)

Increased expression (100):
- IFIT2 (interferon induced protein with tetratricopeptide repeats 2)
- SERPINE1 (serpin family E member 1)
- ERRFI1 (ERBB receptor feedback inhibitor 1)
- NPAS2 (neuronal PAS domain protein 2)
- HSP90AA1 (heat shock protein 90 alpha family class A member 1)
- CADM2 (cell adhesion molecule 2)
- MACF1 (microtubule actin crosslinking factor 1)
- GBE1 (1,4-alpha-glucan branching enzyme 1)
- WARS1 (tryptophanyl-tRNA synthetase 1)
- SLC4A7 (solute carrier family 4 member 7)
- PARP14 (poly(ADP-ribose) polymerase family member 14)
- JMJD1C (jumonji domain containing 1C)
- SDK1 (sidekick cell adhesion molecule 1)
- CAPRIN2 (caprin family member 2)
- IFIT3 (interferon induced protein with tetratricopeptide repeats 3)
- RERE (arginine-glutamic acid dipeptide repeats)
- USP9X (ubiquitin specific peptidase 9 X-linked)
- SOD2 (superoxide dismutase 2)
- NFKBIA (NFKB inhibitor alpha)
- KLF6 (KLF transcription factor 6)
- TXNIP (thioredoxin interacting protein)
- TXNRD1 (thioredoxin reductase 1)
- SEMA3A (semaphorin 3A)
- RSAD2 (radical S-adenosyl methionine domain containing 2)
- GNGT1 (G protein subunit gamma transducin 1)
- SMCHD1 (structural maintenance of chromosomes flexible hinge domain containing 1)
- MARK3 (microtubule affinity regulating kinase 3)
- REV3L (REV3 like, DNA directed polymerase zeta catalytic subunit)
- RAB7A (RAB7A, member RAS oncogene family)
- PRKDC (protein kinase, DNA-activated, catalytic subunit)
- CRY1 (cryptochrome circadian regulator 1)
- PLK2 (polo like kinase 2)
- SEPTIN9 (septin 9)
- IFIH1 (interferon induced with helicase C domain 1)
- APLP2 (amyloid beta precursor like protein 2)
- RFFL (ring finger and FYVE like domain containing E3 ubiquitin protein ligase)
- ESYT2 (extended synaptotagmin 2)
- ASH1L (ASH1 like histone lysine methyltransferase)
- TAOK1 (TAO kinase 1)
- SGMS2 (sphingomyelin synthase 2)
- SCD (stearoyl-CoA desaturase)
- SRPK2 (SRSF protein kinase 2)
- HIF1A (hypoxia inducible factor 1 subunit alpha)
- ATP2C1 (ATPase secretory pathway Ca2+ transporting 1)
- YWHAQ (tyrosine 3-monooxygenase/tryptophan 5-monooxygenase activation protein theta)
- MAST2 (microtubule associated serine/threonine kinase 2)
- ZC3HAV1 (zinc finger CCCH-type containing, antiviral 1)
- ITPR3 (inositol 1,4,5-trisphosphate receptor type 3)
- CCDC57 (coiled-coil domain containing 57)
- TNFAIP2 (TNF alpha induced protein 2)
- TENM1 (teneurin transmembrane protein 1)
- CEP192 (centrosomal protein 192)
- ANKRD36C (ankyrin repeat domain 36C)
- PMAIP1 (phorbol-12-myristate-13-acetate-induced protein 1)
- RNF213 (ring finger protein 213)
- NPM1 (nucleophosmin 1)
- SERPINB1 (serpin family B member 1)
- HERC4 (HECT and RLD domain containing E3 ubiquitin protein ligase 4)
- HIP1 (huntingtin interacting protein 1)
- DNER (delta/notch like EGF repeat containing)
- ZNF638 (zinc finger protein 638)
- ITGB1 (integrin subunit beta 1)
- RPS6KA3 (ribosomal protein S6 kinase A3)
- HDLBP (high density lipoprotein binding protein)
- BLZF1 (basic leucine zipper nuclear factor 1)
- ECT2 (epithelial cell transforming 2)
- HAPSTR1 (HUWE1 associated protein modifying stress responses)
- ERO1A (endoplasmic reticulum oxidoreductase 1 alpha)
- WTIP (WT1 interacting protein)
- SUPT16H (SPT16 homolog, facilitates chromatin remodeling subunit)
- CTBP2 (C-terminal binding protein 2)
- TPST1 (tyrosylprotein sulfotransferase 1)
- FAM107B (family with sequence similarity 107 member B)
- LRRC23 (leucine rich repeat containing 23)
- S100A6 (S100 calcium binding protein A6)
- ATXN2 (ataxin 2)
- SUPT6H (SPT6 homolog, histone chaperone and transcription elongation factor)
- TBC1D32 (TBC1 domain family member 32)
- IRF1 (interferon regulatory factor 1)
- PCGF5 (polycomb group ring finger 5)
- FRMD8 (FERM domain containing 8)
- SPTAN1 (spectrin alpha, non-erythrocytic 1)
- SRPK1 (SRSF protein kinase 1)
- KMT2C (lysine methyltransferase 2C)
- USP34 (ubiquitin specific peptidase 34)
- SEC24A (SEC24 homolog A, COPII component)
- PFKFB3 (6-phosphofructo-2-kinase/fructose-2,6-biphosphatase 3)
- LYRM4 (LYR motif containing 4)
- OSBPL8 (oxysterol binding protein like 8)
- BIRC3 (baculoviral IAP repeat containing 3)
- INTS6 (integrator complex subunit 6)
- TMSB4X (thymosin beta 4 X-linked)
- DDX5 (DEAD-box helicase 5)
- TANC1 (tetratricopeptide repeat, ankyrin repeat and coiled-coil containing 1)
- AGO2 (argonaute RISC catalytic component 2)
- DGLUCY (D-glutamate cyclase)
- TRIM9 (tripartite motif containing 9)
- HIVEP1 (HIVEP zinc finger 1)
- EIF3M (eukaryotic translation initiation factor 3 subunit M)
- XRCC5 (X-ray repair cross complementing 5)

Decreased expression (100):
- VIM (vimentin)
- IL1RAPL1 (interleukin 1 receptor accessory protein like 1)
- CD44 (CD44 molecule (IN blood group))
- SRGAP1 (SLIT-ROBO Rho GTPase activating protein 1)
- IMMP2L (inner mitochondrial membrane peptidase subunit 2)
- DST (dystonin)
- RUNX1 (RUNX family transcription factor 1)
- SMURF2 (SMAD specific E3 ubiquitin protein ligase 2)
- TPT1 (tumor protein, translationally-controlled 1)
- MT2A (metallothionein 2A)
- NFAT5 (nuclear factor of activated T cells 5)
- EHBP1 (EH domain binding protein 1)
- TSC22D1 (TSC22 domain family member 1)
- RPS6 (ribosomal protein S6)
- PSD3 (pleckstrin and Sec7 domain containing 3)
- ARHGAP5 (Rho GTPase activating protein 5)
- TMSB10 (thymosin beta 10)
- HDAC9 (histone deacetylase 9)
- HMGA1 (high mobility group AT-hook 1)
- CSMD3 (CUB and Sushi multiple domains 3)
- RPS8 (ribosomal protein S8)
- RPL26 (ribosomal protein L26)
- RPL37A (ribosomal protein L37a)
- RPL9 (ribosomal protein L9)
- THSD4 (thrombospondin type 1 domain containing 4)
- RPS29 (ribosomal protein S29)
- RPS12 (ribosomal protein S12)
- RPL35A (ribosomal protein L35a)
- TRIO (trio Rho guanine nucleotide exchange factor)
- RPS19 (ribosomal protein S19)
- BICD1 (BICD cargo adaptor 1)
- GAPDH (glyceraldehyde-3-phosphate dehydrogenase)
- RPS13 (ribosomal protein S13)
- SMAD3 (SMAD family member 3)
- RPL19 (ribosomal protein L19)
- TANC2 (tetratricopeptide repeat, ankyrin repeat and coiled-coil containing 2)
- FLNB (filamin B)
- ATRX (ATRX chromatin remodeler)
- EFNA5 (ephrin A5)
- ZMYND8 (zinc finger MYND-type containing 8)
- RPL31 (ribosomal protein L31)
- RPL28 (ribosomal protein L28)
- SP100 (SP100 nuclear body protein)
- RPL34 (ribosomal protein L34)
- ENO1 (enolase 1)
- HLA-B (major histocompatibility complex, class I, B)
- RPS25 (ribosomal protein S25)
- ZNF292 (zinc finger protein 292)
- PMP22 (peripheral myelin protein 22)
- RPL36A (ribosomal protein L36a)
- COL5A2 (collagen type V alpha 2 chain)
- RPS14 (ribosomal protein S14)
- TRIM56 (tripartite motif containing 56)
- RPL23 (ribosomal protein L23)
- CANX (calnexin)
- GSK3B (glycogen synthase kinase 3 beta)
- SEMA3C (semaphorin 3C)
- DOCK11 (dedicator of cytokinesis 11)
- PRKAG2 (protein kinase AMP-activated non-catalytic subunit gamma 2)
- GNAS (GNAS complex locus)
- TFPI (tissue factor pathway inhibitor)
- RPLP2 (ribosomal protein lateral stalk subunit P2)
- SMARCC1 (SWI/SNF related BAF chromatin remodeling complex subunit C1)
- RPS16 (ribosomal protein S16)
- ASAP1 (ArfGAP with SH3 domain, ankyrin repeat and PH domain 1)
- RPL7A (ribosomal protein L7a)
- ANKRD12 (ankyrin repeat domain 12)
- RPL38 (ribosomal protein L38)
- ZEB1 (zinc finger E-box binding homeobox 1)
- ADAM10 (ADAM metallopeptidase domain 10)
- RPS27 (ribosomal protein S27)
- MBNL2 (muscleblind like splicing regulator 2)
- ANXA2 (annexin A2)
- INPP4B (inositol polyphosphate-4-phosphatase type II B)
- PRG2 (proteoglycan 2, pro eosinophil major basic protein)
- RPS3 (ribosomal protein S3)
- CFAP299 (cilia and flagella associated protein 299)
- SLCO1B3 (solute carrier organic anion transporter family member 1B3)
- DNAH14 (dynein axonemal heavy chain 14)
- TAS2R14 (taste 2 receptor member 14)
- KAT6B (lysine acetyltransferase 6B)
- TBC1D5 (TBC1 domain family member 5)
- ANKHD1 (ankyrin repeat and KH domain containing 1)
- PTPRF (protein tyrosine phosphatase receptor type F)
- RAD51B (RAD51 paralog B)
- ARB2A (ARB2 cotranscriptional regulator A)
- HLA-A (major histocompatibility complex, class I, A)
- PODXL (podocalyxin like)
- CDCP1 (CUB domain containing protein 1)
- TTC17 (tetratricopeptide repeat domain 17)
- RPS17 (ribosomal protein S17)
- PIAS2 (protein inhibitor of activated STAT 2)
- PTMA (prothymosin alpha)
- RTTN (rotatin)
- RPS10 (ribosomal protein S10)
- IFI6 (interferon alpha inducible protein 6)
- ENO2 (enolase 2)
- FTL (ferritin light chain)
- RPLP1 (ribosomal protein lateral stalk subunit P1)
- TM4SF1 (transmembrane 4 L six family member 1)
